Organism: Homo sapiens
Source: Enrichr library LINCS L1000 Chem Pert
Set type: genes differentially expressed after treatment with a drug or compound
Resource: https://clue.io/

Up-regulated or higher (114):
- ABCC1 (ATP binding cassette subfamily C member 1 (ABCC1 blood group))
- ABHD5 (abhydrolase domain containing 5, lysophosphatidic acid acyltransferase)
- ABI2 (abl interactor 2)
- AGK (acylglycerol kinase)
- ALDH18A1 (aldehyde dehydrogenase 18 family member A1)
- ALG8 (ALG8 alpha-1,3-glucosyltransferase)
- AMFR (autocrine motility factor receptor)
- APOF (apolipoprotein F)
- ARFGEF1 (ARF guanine nucleotide exchange factor 1)
- ARHGAP15 (Rho GTPase activating protein 15)
- ARID1A (AT-rich interaction domain 1A)
- ARID3B (AT-rich interaction domain 3B)
- ARIH1 (ariadne RBR E3 ubiquitin protein ligase 1)
- ARMH3 (armadillo like helical domain containing 3)
- ARTN (artemin)
- ASMT (acetylserotonin O-methyltransferase)
- ASPN (asporin)
- ATG5 (autophagy related 5)
- ATP2C1 (ATPase secretory pathway Ca2+ transporting 1)
- ATP5PD (ATP synthase peripheral stalk subunit d)
- ATP6V0E1 (ATPase H+ transporting V0 subunit e1)
- ATP9A (ATPase phospholipid transporting 9A)
- B4GALT3 (beta-1,4-galactosyltransferase 3)
- BABAM2 (BRISC and BRCA1 A complex member 2)
- BIN3 (bridging integrator 3)
- BLNK (B cell linker)
- BLOC1S1 (biogenesis of lysosomal organelles complex 1 subunit 1)
- BMAL1 (basic helix-loop-helix ARNT like 1)
- BMP10 (bone morphogenetic protein 10)
- CACNB2 (calcium voltage-gated channel auxiliary subunit beta 2)
- CAPN10 (calpain 10)
- CASP6 (caspase 6)
- CCDC92 (coiled-coil domain containing 92)
- CCKBR (cholecystokinin B receptor)
- CCND2 (cyclin D2)
- CCNF (cyclin F)
- CCT6A (chaperonin containing TCP1 subunit 6A)
- CD164 (CD164 molecule)
- CD4 (CD4 molecule)
- CD6 (CD6 molecule)
- CGREF1 (cell growth regulator with EF-hand domain 1)
- CHN1 (chimerin 1)
- CNDP2 (carnosine dipeptidase 2)
- COA1 (cytochrome c oxidase assembly factor 1)
- COLQ (collagen like tail subunit of asymmetric acetylcholinesterase)
- COPS8 (COP9 signalosome subunit 8)
- COQ8A (coenzyme Q8A)
- CPN2 (carboxypeptidase N subunit 2)
- CTR9 (CTR9 component of Paf1/RNA polymerase II complex)
- CYP51A1 (cytochrome P450 family 51 subfamily A member 1)
- CYTH1 (cytohesin 1)
- DACT1 (dishevelled binding antagonist of beta catenin 1)
- DBP (D-box binding PAR bZIP transcription factor)
- DDR2 (discoidin domain receptor tyrosine kinase 2)
- DENR (density regulated re-initiation and release factor)
- DERA (deoxyribose-phosphate aldolase)
- DHRS12 (dehydrogenase/reductase 12)
- DHX38 (DEAH-box helicase 38)
- DHX9 (DExH-box helicase 9)
- DMPK (DM1 protein kinase)
- DNAH3 (dynein axonemal heavy chain 3)
- DNPEP (aspartyl aminopeptidase)
- DPT (dermatopontin)
- DRD1 (dopamine receptor D1)
- EBP (EBP cholestenol delta-isomerase)
- EPOR (erythropoietin receptor)
- FAM184A (family with sequence similarity 184 member A)
- FBXL12 (F-box and leucine rich repeat protein 12)
- FLNA (filamin A)
- FLT1 (fms related receptor tyrosine kinase 1)
- FUBP1 (far upstream element binding protein 1)
- GAR1 (GAR1 ribonucleoprotein)
- GCAT (glycine C-acetyltransferase)
- GINS3 (GINS complex subunit 3)
- GNAO1 (G protein subunit alpha o1)
- GPER1 (G protein-coupled estrogen receptor 1)
- H1-10 (H1.10 linker histone)
- HESX1 (HESX homeobox 1)
- HTRA2 (HtrA serine peptidase 2)
- IER3 (immediate early response 3)
- KAT6B (lysine acetyltransferase 6B)
- KPNB1 (karyopherin subunit beta 1)
- LRPAP1 (LDL receptor related protein associated protein 1)
- MNAT1 (MNAT1 component of CDK activating kinase)
- NEU2 (neuraminidase 2)
- NPHP4 (nephrocystin 4)
- NPM1 (nucleophosmin 1)
- NPY (neuropeptide Y)
- NR3C1 (nuclear receptor subfamily 3 group C member 1)
- NR3C2 (nuclear receptor subfamily 3 group C member 2)
- NRXN3 (neurexin 3)
- NUBP2 (NUBP iron-sulfur cluster assembly factor 2, cytosolic)
- NUCB2 (nucleobindin 2)
- PGGHG (protein-glucosylgalactosylhydroxylysine glucosidase)
- PIK3R3 (phosphoinositide-3-kinase regulatory subunit 3)
- PKP3 (plakophilin 3)
- PLS1 (plastin 1)
- PRG4 (proteoglycan 4)
- PSMA7 (proteasome 20S subunit alpha 7)
- PTMA (prothymosin alpha)
- RABL6 (RAB, member RAS oncogene family like 6)
- RAD50 (RAD50 double strand break repair protein)
- RTCB (RNA 2',3'-cyclic phosphate and 5'-OH ligase)
- SIGLEC8 (sialic acid binding Ig like lectin 8)
- SPACA9 (sperm acrosome associated 9)
- SPICE1 (spindle and centriole associated protein 1)
- SQSTM1 (sequestosome 1)
- TAF1A (TATA-box binding protein associated factor, RNA polymerase I subunit A)
- TOR1AIP1 (torsin 1A interacting protein 1)
- USP22 (ubiquitin specific peptidase 22)
- ZNF253 (zinc finger protein 253)
- ZNF365 (zinc finger protein 365)
- ZNHIT3 (zinc finger HIT-type containing 3)
- ZWILCH (zwilch kinetochore protein)

Down-regulated or lower (97):
- ASIC2 (acid sensing ion channel subunit 2)
- EED (embryonic ectoderm development)
- AP1M2 (adaptor related protein complex 1 subunit mu 2)
- PROS1 (protein S)
- IGFBP1 (insulin like growth factor binding protein 1)
- CAPZA2 (capping actin protein of muscle Z-line subunit alpha 2)
- FXYD7 (FXYD domain containing ion transport regulator 7)
- TBX10 (T-box transcription factor 10)
- FAM149B1 (family with sequence similarity 149 member B1)
- BBS4 (Bardet-Biedl syndrome 4)
- ARHGAP26 (Rho GTPase activating protein 26)
- CCL19 (C-C motif chemokine ligand 19)
- PRAF2 (PRA1 domain family member 2)
- ATXN10 (ataxin 10)
- IL21R (interleukin 21 receptor)
- NIPSNAP2 (nipsnap homolog 2)
- CLEC1B (C-type lectin domain family 1 member B)
- LAMB4 (laminin subunit beta 4)
- TMT1A (thiol methyltransferase 1A)
- ALDH3A2 (aldehyde dehydrogenase 3 family member A2)
- CA4 (carbonic anhydrase 4)
- TMEM59L (transmembrane protein 59 like)
- CDHR1 (cadherin related family member 1)
- ACAA1 (acetyl-CoA acyltransferase 1)
- TNIP1 (TNFAIP3 interacting protein 1)
- NPR1 (natriuretic peptide receptor 1)
- TUBB6 (tubulin beta 6 class V)
- ASB4 (ankyrin repeat and SOCS box containing 4)
- ADRA1A (adrenoceptor alpha 1A)
- BLTP1 (bridge-like lipid transfer protein family member 1)
- OR10J1 (olfactory receptor family 10 subfamily J member 1)
- CEP72 (centrosomal protein 72)
- SLC26A1 (solute carrier family 26 member 1)
- CCHCR1 (coiled-coil alpha-helical rod protein 1)
- ASMTL (acetylserotonin O-methyltransferase like)
- DPP6 (dipeptidyl peptidase like 6)
- SMNDC1 (survival motor neuron domain containing 1)
- AQP1 (aquaporin 1 (Colton blood group))
- ITGA6 (integrin subunit alpha 6)
- BBIP1 (BBSome interacting protein 1)
- GNA11 (G protein subunit alpha 11)
- FBXW10B (F-box and WD repeat domain containing 10B)
- ID4 (inhibitor of DNA binding 4)
- HLF (HLF transcription factor, PAR bZIP family member)
- CTBP2 (C-terminal binding protein 2)
- TMEM109 (transmembrane protein 109)
- RAI14 (retinoic acid induced 14)
- FKBP4 (FKBP prolyl isomerase 4)
- LPGAT1 (lysophosphatidylglycerol acyltransferase 1)
- ABHD2 (abhydrolase domain containing 2, acylglycerol lipase)
- LINC01565 (long independently transcribed non-coding RNA 1565)
- CACNA1I (calcium voltage-gated channel subunit alpha1 I)
- EML3 (EMAP like 3)
- ABCG1 (ATP binding cassette subfamily G member 1)
- GRAMD4 (GRAM domain containing 4)
- CHMP6 (charged multivesicular body protein 6)
- AKR1B1 (aldo-keto reductase family 1 member B)
- ENPP1 (ectonucleotide pyrophosphatase/phosphodiesterase 1)
- ALDOA (aldolase, fructose-bisphosphate A)
- ATP2B1 (ATPase plasma membrane Ca2+ transporting 1)
- LAMA3 (laminin subunit alpha 3)
- SPEN (spen family transcriptional repressor)
- HRC (histidine rich calcium binding protein)
- HLA-DMA (major histocompatibility complex, class II, DM alpha)
- HEBP1 (heme binding protein 1)
- CCR9 (C-C motif chemokine receptor 9)
- GDF10 (growth differentiation factor 10)
- BHLHE40 (basic helix-loop-helix family member e40)
- ADH5 (alcohol dehydrogenase 5 (class III), chi polypeptide)
- HSPG2 (heparan sulfate proteoglycan 2)
- BAHCC1 (BAH domain and coiled-coil containing 1)
- HS6ST1 (heparan sulfate 6-O-sulfotransferase 1)
- GART (phosphoribosylglycinamide formyltransferase, phosphoribosylglycinamide synthetase, phosphoribosylaminoimidazole synthetase)
- RUVBL1 (RuvB like AAA ATPase 1)
- NUDT21 (nudix hydrolase 21)
- DNAI2 (dynein axonemal intermediate chain 2)
- ARPC2 (actin related protein 2/3 complex subunit 2)
- HLTF (helicase like transcription factor)
- HDAC6 (histone deacetylase 6)
- SH3BP5 (SH3 domain binding protein 5)
- CDC40 (cell division cycle 40)
- B9D2 (B9 domain containing 2)
- L1CAM (L1 cell adhesion molecule)
- ZNF821 (zinc finger protein 821)
- DPYSL3 (dihydropyrimidinase like 3)
- PHKB (phosphorylase kinase regulatory subunit beta)
- CD86 (CD86 molecule)
- ASXL2 (ASXL transcriptional regulator 2)
- GMPPA (GDP-mannose pyrophosphorylase A)
- KRT5 (keratin 5)
- CDK5R1 (cyclin dependent kinase 5 regulatory subunit 1)
- CPNE6 (copine 6)
- ASGR1 (asialoglycoprotein receptor 1)
- IQSEC3 (IQ motif and Sec7 domain ArfGEF 3)
- CDC14B (cell division cycle 14B)
- CARMIL1 (capping protein regulator and myosin 1 linker 1)
- ALDH9A1 (aldehyde dehydrogenase 9 family member A1)

Gene set: CPC006 RMGI 6H-pi 103 hydrochloride-11.1
